Organism: Homo sapiens
Source: Enrichr library LINCS L1000 Chem Pert
Set type: genes differentially expressed after treatment with a drug or compound
Resource: https://clue.io/

Up-regulated or higher (24):
- CAPRIN1 (cell cycle associated protein 1)
- GM2A (ganglioside GM2 activator)
- CYLD (CYLD lysine 63 deubiquitinase)
- MAGEB2 (MAGE family member B2)
- PTK2B (protein tyrosine kinase 2 beta)
- BAG4 (BAG cochaperone 4)
- ZXDB (zinc finger X-linked duplicated B)
- PROS1 (protein S)
- ALDH7A1 (aldehyde dehydrogenase 7 family member A1)
- PRAF2 (PRA1 domain family member 2)
- HMBS (hydroxymethylbilane synthase)
- ZWINT (ZW10 interacting kinetochore protein)
- DTNA (dystrobrevin alpha)
- ADH5 (alcohol dehydrogenase 5 (class III), chi polypeptide)
- PPP1R7 (protein phosphatase 1 regulatory subunit 7)
- HAVCR1 (hepatitis A virus cellular receptor 1)
- SYNGR3 (synaptogyrin 3)
- APBB2 (amyloid beta precursor protein binding family B member 2)
- LOXL1 (lysyl oxidase like 1)
- ZXDC (ZXD family zinc finger C)
- GOLGA2 (golgin A2)
- AMDHD2 (amidohydrolase domain containing 2)
- APEH (acylaminoacyl-peptide hydrolase)
- USP14 (ubiquitin specific peptidase 14)

Down-regulated or lower (7):
APOOL, ARHGAP35, BEX4, CDC27, NET1, NTRK2, POP4

Set: CPC017 MCF7 24H-ite-10.0
